Organism: Mus musculus
Source: BioGRID ORCS
Library: Mouse druggable genome (Elledge, 2021) (CRISPRn, knockout, Cas9)
Format: Pool, negative selection
Genes scored: 7253
Analysis: MaGeCK
Hit criterion: Score.4 (FDR) < 0.1
Study: Martin TD (2021), PMID 34529489

Hits (480):
Mocs3, Sepsecs, Sod2, Fntb, Mrpl37, Pgs1, Ak2, Trmt61a, Fars2, Hsd17b10, Oxsm, Yars2, Tyms, Ppp4c, Uba2, Rnaseh2a, Mars2, Txnrd1, Polg, Ahcy, Rad51d, Trmu, Got2, Mettl1, Nae1,
Tufm, Aars2, Gatc, Mrps30, Rtel1, Dhps, Bcl2l1, Adsl, Naa20, Mcat, Nsmce1, Sod1, Pnkp, Vhl, Ptpa, Hus1, Ndufs2, Nup133, Pars2, Mecr, Hemk2, Ears2, Afg3l2, Rpp40, Brap,
Vps45, Slc7a6, Guk1, Ppa1, Gatb, Cox17, Actr3, Tube1, Mcm4, Uqcr10, Cycs, Rad51, Bcl2, Atp5f1a, Mthfd1, Dolpp1, Cks1b, Dhx35, Seh1l, Pop7, Tars2, Csk, Ddx1, Furin, Ndufab1,
Nars2, Slc7a1, Metap2, Wars2, Ubr4, Ppp2r1a, Uqcrc1, Dars2, Supv3l1, Metap1, Sars2, Alg2, Timm8a1, Zbtb7a, Pgrmc2, Hnrnpu, Vkorc1l1, Ndufa2, Gapdh, Dhodh, Fdx2, Ercc2, Txnl4b, Rars2, Pkmyt1,
Slc25a19, Selenoi, Pop5, Impdh2, Fdxr, Rpp21, Lipt2, Vps18, Slc25a26, Tmed2, Fxn, Alg1, Pold2, Hdac3, Setd1a, Pole4, Ogdh, Mad2l2, Mettl14, Mgat1, Med20, Pggt1b, Timm13, Yeats4, Mogs,
Urod, Gnai2, Ggps1, Cog2, Kdsr, Sae1, Elp3, Rad9a, Usp5, Dkc1, Smarcb1, Psmb5, Atp5mg, Mtor, Dtymk, Txn2, Napg, Paics, Myh9, Pstk, Mcm5, Arpc4, Psmd4, Tomm22, Adat2,
Ciao1, Trub2, Ppp1r8, Cdk6, Spns1, Ddx27, Atp5mf, Ndufb4, Twnk, Xrcc3, Atad1, Kifc1, Thg1l, Cops5, Gga1, Ap1m1, Sdhb, Mcm7, Qrsl1, Sp1, Dolk, Vps29, Ddx54, Top3a, Coq6,
Bud23, Timm17a, Vps35, Myc, Atp6ap2, Eif3h, Actr2, Exosc1, Cmpk1, Chd4, Gpaa1, Skic8, Stk11, Slc25a3, Coq8b, Pik3ca, Cog3, Polrmt, Cox11, Get1, Arl1, Dbr1, Vps16, Rhoa, Tomm40,
Racgap1, Mettl3, Sptlc2, Atpaf2, Rcl1, Birc5, Pet117, Brca1, Rac1, Ppp1cb, Aifm1, Exosc4, Ilk, Prim2, Sdhd, Stx4a, Bub1b, Tnfaip3, Cog7, Ppil2, Hint1, Ddx42, Taf8, Ndufb9, Arf1,
Gfm1, Ndufa1, Lars2, Cops4, Ftsj3, Osgep, Rnf139, Recql4, Smc1a, Npm1, Dctn6, Fdft1, Ppia, Snf8, Mcm2, Rpp14, Rack1, Fbxw11, Ptpmt1, Polr1e, Atp6v0a2, Ndufa13, Exoc7, Rpn2, Gcsh,
Ccnd1, Clcc1, Kcmf1, Smc3, Ufsp2, Cand1, Tm9sf2, Get3, Dusp12, Lrr1, Cds2, Sdhc, Ddx11, Fzr1, Elac2, Gcat, Atp6v0b, Ppil1, Coq2, Rpp30, Sp110, Adam33, Galr3, Ube2l3, Arpc3,
Anapc10, Arih1, Rragc, Mtx2, Pus3, Cct3, Uhrf1, Polr1b, Cfl1, Cars2, Dhfr, Pwp1, Sephs1, Wee1, Mtrr, Tfb2m, Atrip, Pfas, Ddx49, Eif6, Ctdp1, Lipt1, Csnk2b, Acin1, Cox10,
Arid1a, Gak, Sec61b, Ndufc2, Ndufb11, Gfm2, Adipor1, Hspe1, Atp6v1b2, Parn, Ptpn23, Fen1, Eif3d, Ipo5, Slc7a5, Ppa2, Dhx9, Mmachc, Rnf8, Wdr5, Cul1, Rad50, Atp6ap1, Pik3r4, Bcl6,
Dpm1, Tmem11, Mipep, Pgd, Tent4b, S1pr2, Actr6, Tg, Cog1, Xpo5, Mvd, Egln1, Cops3, Trmt112, Ap2s1, Pcyt1a, Coq7, Ndufa6, Pcyt2, Tm2d1, Polr2d, Ddx21, Wdr12, Dph5, Pik3c3,
Alg10, Vps13a, Arf6, Gnl2, Tubd1, Supt4a, Dpm2, Pptc7, Ufc1, Ccnt2, Cyc1, Cdipt, Arfrp1, Gtf3c4, Tcof1, Nacc1, Cdc73, Ddx17, Erbb2, Eif3k, Atp6v1d, Polr2g, Mcm3, Tomm20, Tomm70a,
Mybbp1a, Dido1, Chst7, Rfc5, Chmp7, Naa15, Eftud2, Tubg1, Abce1, Rnf217, Rpap3, Gmeb2, Ppil4, Sdha, Rrp8, Aasdhppt, Mat2a, Dna2, Mrpl44, Hsdl1, Ndufs7, Pak2, Ftl1, Rtn4ip1, Cox15,
Cilp, Espl1, Sptlc1, Cept1, Polg2, Aurkb, Ndufa8, Comtd1, Gtpbp4, Usp8, Tsen2, Map3k5, Gtf2f2, Ube2m, Atp6v1g1, Ndor1, Ddx23, Sf3b3, Kat14, Chaf1a, Kdm6a, Tomm7, Rad51c, Gart, Eif3f,
Ostc, Uqcrq, Upf1, Cdk9, Tut1, Ppp1r12a, Dnm2, Top1, Eif3e, Plk4, Prkd2, Ddx55, Alg6, Smg8, Gipr, Rabif, Csnk2a2, Gna13, Apex2, Mnat1, Rpe, Fasn, Ndufv1, Rnf40, Ddx6,
Anapc11, Atp5f1b, Nfs1, Copb2, Atic, Mbtps2, Igf1r, Uba3, Pole, Nrdc, Itgb5, Chmp5, Zdhhc1, Gmppb, Ube2i, Traip, Ykt6, Crkl, Fbxw7, Ssu72, Txn1, Prkcsh, Soat2, Cad, Ube2n,
Ddx18, Vars1, Ptk2, Aldoa, Arl2

Screen: Cell-essential genes in vitro in 4T1
Hit genes are depleted upon KO in 4T1 cells grown in vitro
Cells: 4T1 (Breast Adenocarcinoma Cell Line)
Setup: Timecourse, 10 Doublings
Phenotype: cell proliferation
